Gene list: CPC006 MCF7 6H-16-hydroxytriptolide-0.08
Species: Homo sapiens
Database: Enrichr library LINCS L1000 Chem Pert
Set type: genes differentially expressed after treatment with a drug or compound
Resource: https://clue.io/

Up-regulated or higher (110):
- ACSBG1 (acyl-CoA synthetase bubblegum family member 1)
- ADAM17 (ADAM metallopeptidase domain 17)
- ADARB1 (adenosine deaminase RNA specific B1)
- AGER (advanced glycosylation end-product specific receptor)
- AGRN (agrin)
- ANGEL2 (angel homolog 2)
- ANXA2P3 (annexin A2 pseudogene 3)
- APOA1 (apolipoprotein A1)
- APOBEC3A (apolipoprotein B mRNA editing enzyme catalytic subunit 3A)
- APOBEC3B (apolipoprotein B mRNA editing enzyme catalytic subunit 3B)
- APOC4 (apolipoprotein C4)
- APOD (apolipoprotein D)
- AQP4 (aquaporin 4)
- ART3 (ADP-ribosyltransferase 3 (inactive))
- ASGR2 (asialoglycoprotein receptor 2)
- ASS1 (argininosuccinate synthase 1)
- ATP6V0A1 (ATPase H+ transporting V0 subunit a1)
- ATRAID (all-trans retinoic acid induced differentiation factor)
- AURKA (aurora kinase A)
- AVEN (apoptosis and caspase activation inhibitor)
- BCKDHB (branched chain keto acid dehydrogenase E1 subunit beta)
- BOLA1 (bolA family member 1)
- BRCA2 (BRCA2 DNA repair associated)
- C2CD2L (C2CD2 like)
- CAST (calpastatin)
- CCL19 (C-C motif chemokine ligand 19)
- CD52 (CD52 molecule)
- COMMD8 (COMM domain containing 8)
- CPA2 (carboxypeptidase A2)
- CTRB2 (chymotrypsinogen B2)
- CYBB (cytochrome b-245 beta chain)
- CYP1A2 (cytochrome P450 family 1 subfamily A member 2)
- DHX38 (DEAH-box helicase 38)
- DKFZP434A062 (uncharacterized LOC26102)
- DOCK9 (dedicator of cytokinesis 9)
- DTNA (dystrobrevin alpha)
- EDNRB (endothelin receptor type B)
- EIF2B3 (eukaryotic translation initiation factor 2B subunit gamma)
- ENDOU (endonuclease, poly(U) specific)
- ESR1 (estrogen receptor 1)
- FOXN3 (forkhead box N3)
- FRMPD4 (FERM and PDZ domain containing 4)
- FUBP1 (far upstream element binding protein 1)
- GCLC (glutamate-cysteine ligase catalytic subunit)
- GDF3 (growth differentiation factor 3)
- GRK6 (G protein-coupled receptor kinase 6)
- GRN (granulin precursor)
- GTF3C2 (general transcription factor IIIC subunit 2)
- GYG2 (glycogenin 2)
- HAB1
- HMBS (hydroxymethylbilane synthase)
- HSPA1L (heat shock protein family A (Hsp70) member 1 like)
- HTR3A (5-hydroxytryptamine receptor 3A)
- IDH3G (isocitrate dehydrogenase (NAD(+)) 3 non-catalytic subunit gamma)
- IFNGR1 (interferon gamma receptor 1)
- IGF1R (insulin like growth factor 1 receptor)
- IGF2R (insulin like growth factor 2 receptor)
- IGFALS (insulin like growth factor binding protein acid labile subunit)
- IMP4 (IMP U3 small nucleolar ribonucleoprotein 4)
- IMPG1 (interphotoreceptor matrix proteoglycan 1)
- IQCC (IQ motif containing C)
- JPH3 (junctophilin 3)
- KDM4A (lysine demethylase 4A)
- KIR3DL1 (killer cell immunoglobulin like receptor, three Ig domains and long cytoplasmic tail 1)
- KNL1 (kinetochore scaffold 1)
- LBP (lipopolysaccharide binding protein)
- LHCGR (luteinizing hormone/choriogonadotropin receptor)
- LILRA6 (leukocyte immunoglobulin like receptor A6)
- LIMCH1 (LIM and calponin homology domains 1)
- LOC145678
- LOX (lysyl oxidase)
- MEAK7 (MTOR associated protein MEAK7)
- NEU2 (neuraminidase 2)
- NFKBIB (NFKB inhibitor beta)
- NPY6RP (neuropeptide Y receptor Y6, pseudogene)
- NR2E3 (nuclear receptor subfamily 2 group E member 3)
- NR3C1 (nuclear receptor subfamily 3 group C member 1)
- NR3C2 (nuclear receptor subfamily 3 group C member 2)
- NR4A3 (nuclear receptor subfamily 4 group A member 3)
- NSUN5 (NOP2/Sun RNA methyltransferase 5)
- OAS2 (2'-5'-oligoadenylate synthetase 2)
- P2RY2 (purinergic receptor P2Y2)
- PLPBP (pyridoxal phosphate binding protein)
- PRDX3 (peroxiredoxin 3)
- PROM1 (prominin 1)
- PRPF18 (pre-mRNA processing factor 18)
- PRR14 (proline rich 14)
- PRR16 (proline rich 16)
- PRR5 (proline rich 5)
- PTMA (prothymosin alpha)
- PUM1 (pumilio RNA binding family member 1)
- PVALB (parvalbumin)
- RAB27A (RAB27A, member RAS oncogene family)
- RABEPK (Rab9 effector protein with kelch motifs)
- RENBP (renin binding protein)
- RETSAT (retinol saturase)
- RRP1B (ribosomal RNA processing 1B)
- SLC25A46 (solute carrier family 25 member 46)
- SNHG20 (small nucleolar RNA host gene 20)
- SNHG32 (small nucleolar RNA host gene 32)
- TAF1D (TATA-box binding protein associated factor, RNA polymerase I subunit D)
- TAFAZZIN (tafazzin, phospholipid-lysophospholipid transacylase)
- TBC1D1 (TBC1 domain family member 1)
- TCP11L1 (t-complex 11 like 1)
- TEAD3 (TEA domain transcription factor 3)
- TGFB2 (transforming growth factor beta 2)
- TP53AIP1 (tumor protein p53 regulated apoptosis inducing protein 1)
- WNT6 (Wnt family member 6)
- XIST (X inactive specific transcript)
- ZNF451 (zinc finger protein 451)

Down-regulated or lower (173):
ABCA1, ABLIM1, ACAP1, ACVRL1, ADAM11, ADAM22, ADCY2, ADH5, AGAP2, AGRP, AIF1, AIPL1, AKAP13, ALDOC, ANGPTL2, ANKRD10, ANKRD36BP2, ANXA11, ANXA5, AOC4P, ARHGAP28, ARHGAP32, ARID3B, ARID5B, ARSL,
ART1, ASF1A, ASMT, ASMTL-AS1, ATP2A3, ATP9A, BABAM2, BBS9, BCLAF1, BLOC1S1, BNC2, BSPRY, BTG3, C3, CA12, CALU, CARMIL1, CASP3, CAT, CBFB, CCHCR1, CCNT2, CD3G, CD4, CD6,
CDK11A, CELA2B, CENPF, CHD3, CHTOP, CNIH1, COL8A1, COPB2, COPZ2, CREBBP, CREBZF, CSNK2A1, CTF1, CTRL, CYLD, CYP27B1, DAG1, DAP, DAXX, DENR, DMAC2L, DNAAF2, DNAL4, DPP6, DPYSL3,
DSCR4, DUS1L, DUS2, DYRK1B, EDA, EED, EGFL6, EGFR, ENTREP3, ERAP1, EVL, FAM13A, FBXL12, FDFT1, FFAR3, FKBP4, FKBP8, FN1, FUT3, FUT7, G3BP1, GGTLC2, GJB1, GLYR1, GNAL,
GOLGB1, GPC4, GPR161, GUCA1A, HBS1L, HEG1, HESX1, HEXA, HLA-B, HLA-C, HLA-DMA, HROB, HSPH1, ICAM3, IFNA2, IGHM, IPO13, JMJD6, KIF14, KLHL21, LIPA, LPGAT1, LSM14A, METRN, MNAT1,
MOK, MYL9, MYO10, NALF2, NOTCH1, NUSAP1, OXA1L, PAXBP1, PCM1, PHGDH, PKLR, PLXNA1, PPIL2, PSMD2, PTK2B, PUM2, RECK, REG1CP, RFC2, RGS5, RNASEH2A, RPL18, RPN1, SLC19A4P, SLC35A1,
SMNDC1, SOX11, SPAG7, SRPK3, SYP, TAOK2, TMCO1, TMEM97, TP53BP1, TSR3, USP14, ZNF586, ZNF783, ZNF787, ZNF79, ZNHIT2, ZNHIT3, ZNHIT6, ZPBP, ZSCAN12, ZSCAN16, ZYX, ZZEF1
